RAF1 knockdown 96h A375
Homo sapiens, Enrichr library L1000 Kinase and GPCR Perturbations

Set type: genes differentially expressed after knockdown, knockout, mutation or overexpression of the named gene
Resource: https://clue.io/

Up-regulated or higher (300):
ABCA11P, ADAMTS6, ADRA1A, ALX3, AMELX, ANKH, ANKRD53, APC, APC2, ARHGEF12, ARVCF, ASCL2, ATP1B4, ATP2B3, AVPR1A, B3GALT5, BAZ2A, BPNT1, BTNL2, C3orf36, C5AR2, CABP2, CACNA1B, CACNA1C, CACNA1G,
CADM4, CALCOCO1, CAPN11, CCDC121, CCDC82, CCDC87, CDADC1, CEACAM4, CFAP43, CHRNA4, CNGB1, CRTC1, CRYBA1, CRYBA4, CT62, CTAGE11P, DBF4B, DCAF13, DCLK2, DDR1-DT, DGCR6L, DGCR8, DLGAP1, DOCK9, DRD3,
DYRK1B, EDA, EFCAB14, EMX1, EPCAM, EPO, ERC1, ERC2-IT1, EXOSC1, FABP2, FAM110D, FBXL18, FBXL8, FCAR, FCN2, FEM1B, FGF21, FMO6P, FN3K, FOXB1, FOXO4, FSCN2, FZD9, G6PC2, GAS8-AS1,
GLP1R, GNAT1, GNAT2, GNRH1, GOLGA8G, GP5, GPLD1, GPR132, GPR161, GPR25, GRAP, GRID2, GRIK1, GRIN1, GRIN2B, GRM1, GRTP1, GTPBP10, H1-1, H2BC3, H4C6, HCG4B, HCN2, HCRTR1, HES2,
HEXA-AS1, HGC6.3, HNF4A, HNF4G, HTR7, HTR7P1, IBA57, IDUA, IGHA1, IGLV6-57, IL12B, IL23A, ING4, INSL6, ITFG2, IVD, JAK3, JPH3, KANK3, KCNJ9, KCNQ4, KCTD17, KDM8, KEAP1, KIAA0509,
KIAA1654, KLF17P1, KLHL35, KLRA1P, KNL1, KRT12, L3MBTL1, LFNG, LGALS13, LINC00474, LOC100287387, LOC100287483, LOC100287590, LOC100507164, LOC646934, LPAL2, LRRN2, MAGEB3, MAGEB4, MAGI2, MANEA, MAP3K11, MAPK8IP3, MAPRE3, MASP1,
MAU2, MEGF8, MGAT3, MGAT5, MINDY2, MLL4, MMP19, MROH9, MSH4, MSI1, MUSK, MVP, MYH3, MYL5, NAG18, NFKB2, NOL10, NOS3, NPFF, NPY2R, NR0B2, NR2E3, NR5A1, NSUN7, NUDT7,
OGT, OR11A1, OR2J2, OR3A2, OR7A10, OR7C1, OR7E19P, ORAI2, P2RX3, PACC1, PAOX, PARP11, PARVA, PBXIP1, PCDH11X, PCDHA10, PCDHA6, PCDHGA11, PCDHGB5, PCYT1B, PDE5A, PDZD7, PLCB1, POFUT2, POU6F1,
PPARA, PPP2CB, PRDM9, PRKN, PVT1, RAB40A, RAB6A, RAD21L1, RAD52, RANBP3, RARG, RARS2, RBM6, RBPJL, RFX1, RGS6, RIMS1, RNF40, ROM1, RXFP3, SAA3P, SARDH, SCGB1D1, SCN2B, SCRT1,
SEC14L4, SENP6, SIAH1, SIK2, SIX5, SLC19A4P, SLC24A1, SLC25A42, SLC2A4, SLC8A1, SMAD6, SNRNP70, SNTB2, SNTG2, SNX13, SOX30, SOX4, SP3P, SPACA1, SPATA31C2, SPIN2A, SPTLC3, SRP14, SSTR3, SSX5,
ST6GALNAC4, SYK, SYNJ2, TACR1, TAS2R14, TAS2R9, TBX1, TBX6, TCL6, TCP10L3, TEDAR, THRA, THRB, TIGD6, TNK2, TNPO2, TNXB, TPP1, TRBC2, TRIM10, TRIM31, TRPC5, TRPM8, TSC2, TTC39A,
UNC45A, USP27X, USP53, VENTXP1, VRTN, WDR45, WRNIP1, WSCD2, YIPF3, ZFP2, ZFP36, ZFPL1, ZMYM6, ZNF205-AS1, ZNF224, ZNF235, ZNF343, ZNF41, ZNF44, ZNF471, ZNF556, ZNF79, ZNF814, ZSCAN2, ZXDB

Down-regulated or lower (300):
IPPK, B4GALNT1, PPFIA2, NUP205, MRPL20, LYZL6, JPT2, MLX, COL4A1, ERCC4, FAM234B, TK1, KLHL11, ORC2, PAK2, CABP1, RTCB, PES1, GTF2A1, STARD8, TRAFD1, UCK2, FZR1, UPK2, IL12A,
ACTG1, C16orf95, PSMC3IP, EIF4EBP1, CFL1, HEATR6, BUB1, RPL39, SLC39A9, DHODH, TAF4B, SMYD5, PRUNE1, PHF24, PART1, KIAA0586, DNAJC11, ATG3, RCC1, MAGEC2, RAB5C, VAPB, RPSA, LRRC37BP1, ATAD3A,
RPS19, NECAB2, GEMIN6, RIF1, DPH5, APOL6, ZFP64, QKI, ANGEL2, RPL7A, GAPVD1, OPA1, DNAJC9, RITA1, OXSM, FXN, NRF1, ACACA, DDX28, SCTR, DOC2A, TMEM62, APAF1, DNM1, RPL6,
BECN1, PSME3, SCLY, CYREN, CDK2, RAD51D, PHTF2, KRT38, HEATR3, TSC22D2, ATR, SMO, CLTB, PWP1, RPL22, NLE1, CNTRL, ARMH3, GPR107, PREX2, GPN1, ADH5, ST3GAL2, GNL3LP1, CHMP4A,
FBXO7, THOC5, TRAPPC12, ACTR6, HK1, MPHOSPH6, ZNF839, KRT35, CRTAP, PAPPA, FANCC, FARS2, NSD1, RPS13, LHCGR, CDC25A, NOL12, GAD1, NF2, SNX3, RPS29, RRP8, NCKIPSD, LONRF3, GGA3,
LIG3, URB1, CASP9, EFCAB11, EPM2A, SOCS7, HFE, ST8SIA2, RAMP3, KNOP1, CYP2A7P1, UBE3B, MOCS2, QSER1, NUP98, ANAPC1, EXOG, GCAT, RBM12, FRMD8, PREB, NOP16, PTPN11, COTL1, AURKA,
EXOSC7, TOP3A, PEF1, ASIC2, GTSE1, KYAT1, FSHR, SMG7, PPP3CB, DLEU1, CNIH1, POLDIP3, DNAJC8, PIGC, HSPA8, PAICS, SMC4, INKA2, RPL32, SLC22A14, CABIN1, ATAD2B, AFF1, BTG4, RPS27,
GJA9, SMARCAL1, CCNF, VIM, ECSIT, SKP1, FANCA, DCLRE1B, KHDRBS1, GOLGA1, ZNF593, MIIP, PARP1, H3-4, GRWD1, NUP88, C1QL1, CEP250, RBMS2, FAH, RFWD3, CENPI, CACTIN, ADGRE3, SZRD1,
STOML1, BLVRA, AKAP7, MCAT, APTX, PLSCR1, RYR2, NUDT21, BNIP1, RPS10, EXOSC2, FNTA, RAD51C, GLB1L, ATP6V0A2, ZNF174, WDR74, GEMIN4, MXD3, RAD51, CENPO, RBM19, KLHL18, MFF, PML,
TMCO1, MUC8, MTX2, RASSF8, SLC5A4, ICMT, ITCH, LENEP, AGFG1, RPL21, TMEM209, ADSL, GEMIN2, CNOT9, GPN3, NUP188, KIR3DX1, TNFRSF21, CDC27, OSGIN2, NUP85, PPP2R5A, PCYT2, ZNF410, SCARB1,
MRPL33, LOC92249, PHACTR4, MAPK8, DHX15, PISD, DTNB, RPS3A, LRRC20, FOSL1, EIPR1, PHC2, LBR, RPS15A, KLF8, CHRNA6, DUS2, PRKAA2, APBA1, ABI2, STAMBP, TTLL12, BIRC5, CHAF1B, CENPA,
PROSER1, CAMK2G, TADA2A, RPLP0, ENTR1, NKX6-1, PDS5A, PPIA, ANTXR1, PTPN2, KRT37, YIPF1, DKC1, SPATA2, SMG5, MCRS1, SLC25A4, LIMK1, DRG1, ZBTB14, RRP12, TTC4, E2F1, THAP11, ARRB1
